Transcriptome Genetic Mutations Grm1 GSE155252 1
Mus musculus, Enrichr library RNAseq Automatic GEO Signatures Mouse

Study: GSE155252
Set type: genes differentially expressed between conditions of a GEO RNA-seq study

Up-regulated or higher (249):
Artn, Tpgs1, Limch1, Fscn1, Nkx2-2, Ptpru, Pik3c2b, Ado, Snai1, Zc3h18, Ramacl, Zcchc3, Zbed3, Gm21748, Wnt8b, Gm3252, Mcub, Gm15645, Eif4ebp2, Adra1b, Lamc1, Tmem117, Gm42957, Ptchd4, Ybx3,
Phlda3, 4932414N04Rik, Usf3, Ctdp1, Tmod1, Meis1, Dusp12, Dcbld2, Zfp536, Crkl, Tshb, Garnl3, Poc5, Ptar1, Dbp, Gm10642, Prag1, Spocd1, Trpm6, Ank1, Gm13889, Pakap, Scrib, S1pr5, Pou3f1,
AF529169, Lzts2, Avp, Hr, RP23-402O17.1, Dyrk2, Hnrnpa0, Hic1, Gm2420, Ccnyl1, Rcbtb1, Sec14l4, Cndp2, Kazn, Zmat4, Dennd4c, Irf6, Pex5l, Myl2, Arpc1b, Sox8, Nlrc4, Mospd3, Erbb3, Gpr139,
Mtss1, Pspn, Plekhh1, Kctd11, Cdkn2b, Gm12896, Bricd5, Gm13033, Mtcl2, Kif13a, Duxbl1, Tmem140, Xrcc3, Slc38a12, Rims3, Hs3st2, Gna12, Pdk3, Gal3st1, Nkain1, Foxd1, Papss1, Gm12895, AI837181, Rnf31,
Itpr3, Cacna2d4, Scand1, Tmem63a, Gjc2, Spata3, Hnrnpm, Ptx3, Nxph4, Rbm38, Kctd16, Irf2bp1, Itga8, Tmem278, Col1a1, Adamtsl1, Elmo1, Gm29609, Ckap2, Smurf1, Vax1, Krt23, Gm28557, Kif13b, Tspan11,
Pcsk5, GM10025, Sh3bp5l, Hcn4, Nrk, Sh3pxd2b, Grid2ip, Gm14387, Gab1, Fa2h, S100a5, Chad, Ctif, Nnt, Amhr2, Cd248, Sh3tc2, Shc3, Cxxc5, Trim41, Lrrc75b, Sertad2, P2rx3, Csnk2a1, Cnp,
Tcp11l1, Pgd, Zfp108, Csnk2a2, Slc1a6, Gm37240, GM21967, Ppp1r35, Sox13, Ehbp1l1, GM21860, Phldb1, Lmf1, Mtbp, Irs3, Gltp, Tmem230, Ccdc85c, Magi1, Erdr1x, Lrrc32, Sstr4, C2cd4d, Man1c1, Mideas,
1810055G02Rik, Irag1, Cdk2ap1rt, Map3k11, Itgb4, Nxph3, Tmem267, Mapk6, Pdlim1, Mtcl1, Fsaf1, Pura, Capn11, Pcdhga6, Galnt5, Kif26b, Inpp5a, Osbpl5, Zswim6, Siah2, Rexo4, Pnma1, Ckm, Dedd2, Sorbs1,
Stk17b, Niban2, Tubb4a, Hspb3, Papss2, Zbtb7b, Siglecl2, Foxo6, Vipr2, Mag, Trib2, Frmd8, Igflr1, Gjc3, Nod2, Hipk2, Pmepa1, Ankrd33b, Cdc42ep1, Nup210l, Capn1, Gstm7, Dpf2, Zfp583, Unc5b,
Scarf1, Prr18, Ypel2, Scyl1, Bdp1, Plekhg3, Akap19, Kif26a, Atp8b1, Map2k7, Sbk1, Myh14, Elp6, Rftn1, Rnf122, Tafa4, Gon4l, Rgs16, Mid1, Ttc28, Adamts4, Vav2, St6gal1, CR974586.6

Down-regulated or lower (250):
Tipin, Gpr6, Cyp26a1, Hoatz, Klhl7, Mpv17l, Mx1, Spryd4, Nsmce1, Ranbp9, Il13ra1, Ak9, Hbb-bt, Slitrk4, Maip1, Cdkal1, Lyn, S100a9, Usp42, Synpr, Klhl9, Eif1a, Rps27rt, Pgpep1l, Scyl2,
Col11a1, Serpinb6b, Serpinb1b, Rtp4, Gm20422, Gm14419, Dynlt4, Gm14113, Ttc12, Bdnf, Gm9531, Zfp422, 2610042L04Rik, Yy2, Rpl10a-ps1, Hoxd9, Ggt5, Arhgap10, Zfp52, Syt10, Hbb-bs, Rsph10b, Tmem67, Armcx6, Lrif1,
Rpap3, 4930579G24Rik, Tmem102, Mtrf1, Ncam2, Erlin1, Gm6206, Tet2, Flvcr1, Rpp38, GM9747, Cfap210, Cep128, Cibar2, 4930444P10Rik, Tm9sf2, Fcf1, Erp44, Gm3558, Drc1, Nme9, Prorsd1, Ccdc148, Arhgap19, Pigm,
F3, Ap3s1, GM11027, Ca4, Orc6, Ano3, S100a8, Ckap2l, Ndufb4, Ltb4r2, Vpreb3, Rpe, Usp18, Gm20716, Rpl36a-ps2, RP24-160I20.1, Emp1, Kcnt2, Acot3, Zfp1008, Cfap43, Hnmt, Lpl, Sftpc, Phkg2,
Adam17, Ccl6, Plac9, Tnnt3, Fgf16, P2rx6, Ngp, Dnajb9, Nipa2, Haus6, Kdsr, Llph-ps2, Has3, Camp, Dhx36, Gabrg1, Zfp3, 1600012H06Rik, Zfp1007, Carf, Eogt, Atp6v0e, Snrnp27, Tm2d3, Ccl21d,
Snrpd1, Plet1, Spryd7, Rad9b, Zbp1, Tk1, Zbtb1, Zfp956, Lsm12, Hdhd3, Riok1, Olfml2b, Trim29, Zfp970, Sntn, Plaur, Cd72, Col6a4, 4930526A20Rik, Defb30, Gm3752, Gpnmb, Uox, B3galt2, Htra4,
Trim13, Asb5, Nprl3, Otud6b, Lypla1, Palb2, Ube2q2, Trhde, Rd3, Gm3604, Ankle2, Plaa, Dnaaf6, Dnah1, Tmem263, Ppp1r36, RP23-121M22.6, Rps27l, Scai, GM28285, Rpl5, Smndc1, Kbtbd3, Miso1, Hccs,
Eif2d, Trip13, Itgbl1, Scn7a, Gm20661, Apobec3, 2610524H06Rik, Hba-a1, 2810047C21Rik1, Lrrc4c, Inmt, Gm1110, Mindy4, Pih1d2, Gm6710, Erlec1, Abcb4, Gm4767, Gm2897, Chil3, GM20721, Bcap29, Cxcr4, Trim34a, Actr6,
Gm9974, Cmtm8, Gm9830, Ssu2, Spata6l, Tph2, Zfand1, Mei4, Ccl24, Cdc16, Pir, Zfp97, Crls1, RP23-234F23.1, Oasl1, Fcrl1, Gopc, Rccd1, Spc25, Cfap100, Gm14416, Nmd3, Lcn2, Prickle4, Btf3l4,
AW822252, Rnase1, Prodh2, Gm10406, Ms4a1, Fas, Sema3c, Ccdc34, Kif20b, Glrp1, Nkrf, Ppt2, Cd24a, Slc26a10, Hba-a2, Psma3, Syt4, Htr5b, Tlr5, Immp1l, Tram1, Trpc6, Trhr, Alg5, Rho
